Organism: Mus musculus (genes given as human orthologs)
Source: ChEA3 benchmark signatures
Content: genes that go down after a single transcription factor is knocked out, knocked down or overexpressed (GEO study)

Genes (242):
AADAT, ABCA1, ABCB11, ABHD1, ACTA1, ACTC1, ACTN3, ADA, ADCY7, ADGRD1, ADGRE5, AGRP, AGTR2, AMBP, APLN, APOD, AR, ARHGAP4, ASB12, ASB14, ASB5, ASPN, AVIL, BDKRB1, C1GALT1,
CAPN6, CAPZA3, CAVIN4, CBX7, CCDC136, CCN2, CCN5, CD163, CD200R1, CD3G, CDH3, CEP250, CHL1, CHST7, CLEC4D, CLIC4, COMP, COX17, CRB1, CSMD1, CSNK2A1, CXCL1, CXCL2, CXCR5, DCN,
DNM3OS, DOK1, DPEP1, DPPA4, DPT, EDN3, ELOVL2, EN2, EPYC, EVI2A, EXOSC8, EYA2, F13A1, FAM174B, FBN1, FBP2, FMOD, FOLH1, FOLR1, GBP4, GDF2, GDPD3, GIMAP6, GLIPR1L2, GLRA3,
GP2, GPNMB, GPR45, GZMA, HCLS1, HDAC9, HEBP1, HJURP, HMGB4, HOXB13, HOXD4, HSD17B11, HSPA5, HTR3A, IFIT1, IGFBP6, IGHG1, IKBIP, IL1R2, IL5, INCA1, IQGAP2, IRAK4, IRF4, IRX3,
IRX4, ISYNA1, ITIH2, ITM2A, KCNJ12, KCNJ3, KERA, KLK7, LAMA2, LGR6, LIMS2, LRAT, LRP6, LUM, LY6G6D, MAGEA4, MATN4, MEOX1, MIOS, MIXL1, MMP2, MMP3, MOB3B, MSC, MSLN,
MTFR2, MYL1, MYL10, MYL11, MYOT, MYOZ2, NAA20, NETO1, NHLH1, NIBAN1, NKAPL, NOG, NPAS1, NPY1R, ODAD1, OLIG1, OMD, OPN1SW, OSCAR, P2RY14, PANK3, PAX5, PDE1C, PHKG1, PI16,
PIP4K2B, PKHD1, PKIG, PLEKHF1, PLN, PMAIP1, PMEL, POMC, POPDC2, PPARA, PPP1R17, PRG4, PRKG1, PROP1, PRR5, PTGDR2, PTGER2, PTTG1, PTTG1IP, PVALB, RAB27A, RAB6B, RDM1, REM1, RGCC,
RNASE4, RPA3, RPL3L, RSAD2, S100A8, S100A9, SCN1A, SEC16B, SEMA3C, SERPINI2, SFRP2, SGCG, SH2D1A, SLC10A6, SLC15A5, SLC22A3, SLC26A4, SLC26A7, SLC2A9, SLC38A1, SLC52A3, SLC5A8, SMAD9, SPIN4, SPINK4,
SPMIP10, SPOCK1, SPP1, SRRM4, SST, STAB2, STK17B, SULT1C2, TAC4, TAS1R1, TAX1BP1, TCAP, TCEANC2, TCFL5, TENM3, TFEC, TGM1, THBS2, THEMIS2, TMEM45A, TMPRSS11D, TMPRSS5, TNFRSF10B, TNFSF8, TNNC2,
TNNI1, TNNT3, TRAF1, TRH, TRIM17, TYR, TYRP1, UBD, UBE2T, UPK3A, UPP2, USP9Y, ZBTB16, ZFP92, ZIC3, ZP2, ZSCAN2

Experiment: VAX2 KO MOUSE GSE19626 CREEDSID GENE 2371 DOWN
